# Trophic Immunoregulatory Lose Ageing GSE137186 1

Organism: Homo sapiens
Source: Enrichr library RNAseq Automatic GEO Signatures Human
Set type: genes differentially expressed between conditions of a GEO RNA-seq study

Up-regulated or higher (250):
ABAT, ABI2, AC004754.3, AC006116.27, AC069368.3, AC107982.4, ACOT12, ADAM28, ADGRL3, AGPAT1, AL161905.1, AL365273.1, AMIGO1, ANKEF1, ANKRD20A5P, ANKRD34A, ANKRD36BP1, ANO3, AP000275.65, AP000295.9, AP000322.53, APLP1, APOBEC3H, AQP1, ASB5,
ATRNL1, ATXN2, B4GALNT1, B4GALNT2, BACE1, BEX1, BMP3, BRPF3, BTD, BX004987.1, C11orf87, C1DP1, C1QL3, C5orf46, CABP1, CACNA2D3, CD300C, CDK18, CENPBD1P, CENPS-CORT, CFAP221, CFAP300, CFL2, CH507-396I9.3, CNTN3,
CPEB2, CRLF2, CST2, CTAGE15, CTD-3214H19.4, CXCL14, CYFIP2, CYP2E1, CYSRT1, DCHS2, DENND2D, DENND4A, DGKB, DGKI, DIPK1A, DNAI3, DNAJC16, DNAJC24, DPF1, DRC11, DRD1, DSTNP1, EGF, ELAPOR1, ENO1P1,
ENPP4, EPB41L1, EPB41L5, ERO1B, F8A3, FAM120A, FAM120B, FAM162B, FAM169A, FAM185A, FAM241B, FAM91A3P, FANK1, FAXC, FGF11, FHDC1, FICD, FRRS1L, GABRE, GAPDH, GJB5, GMNC, GOLGA7, GPR155, GPRC5C,
GREB1L, GRIA3, GYS1, HAS3, HNF4G, HORMAD1, HOXA4, HOXB3, HOXB4, HOXC6, HS6ST2, HSFX1, IFT74, IGSF1, IL12A, IMMP1L, INO80B-WBP1, ITIH3, KANK4, KIAA0319L, KLHL13, KRT86, LA16C-306E5.2, LANCL3, LARP4B,
LEPROT, LGR5, LGSN, LRATD2, LRP2, LRRC37A2, LYN, MAML2, MAP9, MAST3, MCOLN1, MEIS3P2, MGAM, MIA, MIGA2, MMGT1, MOCS2, MPP4, MT-CO1, MT-ND4, MTATP6P16, MTRNR2L11, MTRNR2L12, MTRNR2L6, MTRNR2L8,
MYOCD, NABP1, NAT1, NATD1, NCKIPSD, NIPAL1, NKRF, NPIPA7, NRBP2, OR13E1P, PALD1, PAX1, PCDHA12, PCDHGA7, PDE9A, PIK3C2A, PITX2, PKD1L1, PLCB4, PLPPR2, PON2, PPME1, PRKAA2, PRKG2, PSD2,
PSG4, PSORS1C1, REEP3, RELN, RGS7, RIMS4, RNLS, RP11-111K18.1, RP11-15J10.1, RP11-281O15.7, RP11-403I13.4, RP11-453E17.3, RP11-474D14.2, RP11-47I22.4, RP11-544M22.13, RP11-798K23.5, RP4-539M6.19, RP4-614O4.11, RSPH3, RSPO1, SAMD5, SBSPON, SCGB3A2, SCIN, SDAD1P1,
SERPINA9, SGCB, SHANK2, SHISA4, SHLD1, SLC22A5, SLC46A1, SLCO1A2, SMG7, SNAPC3, SNX18P3, SP2, SPAG4, SPATS2L, SPINT1, SPRN, SPTBN2, SSTR1, STC1, STRADB, STXBP1, STXBP2, SYBU, SYNJ1, TAF3,
TAPT1, TCAF2P1, TENM2, TERF1, TF, TLL2, TM4SF4, TMED7-TICAM2, TMEM131, TMEM254, TRPC6, TSLP, TXK, UPRT, VPS13A, VTN, WFDC1, ZBP1, ZCWPW2, ZMAT4, ZNF204P, ZNF416, ZNF439, ZNF621, ZNF91

Down-regulated or lower (250):
SF3A2 TCF25 TICAM2 FO538757.1 CCDC22 DDX39A PROSER3 TYMP MPG FBXL14 TRIR RP11-613M10.8 PEX16 YBEY IFI44 CHAF1A IDUA H2AC20 THAP11 OGFR MCM5 MOXD1 ALKBH7 AURKAIP1 UBXN6
LRRC45 NDUFAF7 STOML2 C1orf35 ABHD17A NASP NT5C PRPF31 PIERCE1 SNRNP25 DNASE1L2 RGS10 JAGN1 NDUFAF3 GTPBP6 RPL39L PARD6A JUND ATP5F1D MGMT EVA1B PHETA1 STARD10 LRP3 ACAT1
LSM7 PLEKHF1 PUF60 TUBA8 H2AZ2 GAK TCF3 TRMT61B MRPS24 ENTR1 C12orf57 CTBP1 CENPBD2P ENPP7P12 DHRS4 THAP7 LMNB2 RANGRF COL21A1 PSMB7 PIH1D1 POLE2 H2AC21 CCDC85B FLYWCH2
CTAGE8 RAMACL EIF3G CLCN4 THOP1 CLBA1 WDR70 DEAF1 EMP1 HMGN3 ZNF688 DVL1 ZNF282 H2AC7 APBA3 ALDH16A1 FLYWCH1 PSMG3 PRC1 LZTS2 TEX30 E4F1 TIGD5 MIS18A NUBP2
PIN1 ZGPAT INO80B SCCPDH RNH1 CYBA COQ4 MVB12A ZBTB45P2 PLEKHH3 IMP3 DNAJC19P5 NELFB CENPM RP11-106M3.2 CDC34 QTRT1 STK11 NSMCE4A PEX10 GPS2 PHACTR1 NDUFA11 COPE NUBP1
STRA13 NHP2 EPN1 FKBP8 PSCA SSBP4 JOSD2 NPEPL1 BCL7C AMER1 H2AC25 RTEL1-TNFRSF6B ING3 MECR RFC2 SELENOH H2AC19 DDX54 NCAPH2 ABCD4 PIM3 HDAC3 ZACN MICOS13 H4C8
CCT4 RPS6KA4 ZNF593 AXIN1 CDCA7 ECI1 TSNARE1 REX1BD SLX9 BCL2L12 RIN1 ZNF598 JUNB CHCHD2 EXOSC8 OXLD1 FBXW5 UBALD1 RRP1 PNKP TNIP2 RPS15 CACTIN NOP53 MBD3
MRPL14 TSPO PSMG2 SF3B5 SCAND1 BRAT1 RBM42 ACBD6 PUSL1 COX5B SCO2 ZNF557 EIF4E2 EID2B LMNA NDUFS7 SPATA2L UQCC3 E2F2 CSNK1G2 HAUS1 ZNF321P AAMP H3C4 MACROD1
STUB1 DYNC2I2 MND1 MVD NDUFS3 CPNE2 VPS51 PINX1 RP11-1021N1.1 TRAPPC12 SIVA1 GALK1 KLHDC3 SNAPC2 MRPS26 MZT2B RMI2 CCN5 AC156455.2 H2BC12 ARPC1B LYRM4 APRT MTFR2 SPIN2B
ENKD1 ECSIT DPP7 MAP2K7 PEBP4 NXT1 BAD RP4-734P14.4 CTSK COL16A1 DAZAP1 WDR45 RRP7BP WASH3P AC005943.2 MAF1 CAPN15 CENPB DUS3L CAVIN3 PGLS ITPA PRRX2 PIGC DNPH1

Study: GSE137186
